Organism: Homo sapiens
Source: Enrichr library LINCS L1000 Chem Pert
Set type: genes differentially expressed after treatment with a drug or compound
Resource: https://clue.io/

Up-regulated or higher (81):
- ADH1B (alcohol dehydrogenase 1B (class I), beta polypeptide)
- AMIGO2 (adhesion molecule with Ig like domain 2)
- ANK3 (ankyrin 3)
- ANXA1 (annexin A1)
- AP1S2 (adaptor related protein complex 1 subunit sigma 2)
- ARID5B (AT-rich interaction domain 5B)
- BCL6 (BCL6 transcription repressor)
- BNIP3L (BCL2 interacting protein 3 like)
- C7 (complement C7)
- CBLB (Cbl proto-oncogene B)
- CCL19 (C-C motif chemokine ligand 19)
- CCNG2 (cyclin G2)
- CD59 (CD59 molecule (CD59 blood group))
- CDKN1B (cyclin dependent kinase inhibitor 1B)
- CDKN1C (cyclin dependent kinase inhibitor 1C)
- CFD (complement factor D)
- CHIC2 (cysteine rich hydrophobic domain 2)
- CILP (cartilage intermediate layer protein)
- CITED2 (Cbp/p300 interacting transactivator with ED-rich tail 2)
- CLU (clusterin)
- CPNE1 (copine 1)
- CRYAB (crystallin alpha B)
- CST3 (cystatin C)
- CXCL12 (C-X-C motif chemokine ligand 12)
- CXCL13 (C-X-C motif chemokine ligand 13)
- CXCR4 (C-X-C motif chemokine receptor 4)
- DCAF6 (DDB1 and CUL4 associated factor 6)
- DCN (decorin)
- DEPP1 (DEPP autophagy regulator 1)
- EFEMP1 (EGF-like fibulin extracellular matrix protein 1)
- EFHD1 (EF-hand domain family member D1)
- ERBB3 (erb-b2 receptor tyrosine kinase 3)
- FBN1 (fibrillin 1)
- GAS1 (growth arrest specific 1)
- GBP2 (guanylate binding protein 2)
- GPNMB (glycoprotein nmb)
- GPRC5B (G protein-coupled receptor class C group 5 member B)
- GPX3 (glutathione peroxidase 3)
- GPX4 (glutathione peroxidase 4)
- GRN (granulin precursor)
- GULP1 (GULP PTB domain containing engulfment adaptor 1)
- HBP1 (HMG-box transcription factor 1)
- HLA-DPB1 (major histocompatibility complex, class II, DP beta 1)
- HOXA5 (homeobox A5)
- HOXC6 (homeobox C6)
- HTRA1 (HtrA serine peptidase 1)
- ID2 (inhibitor of DNA binding 2)
- ITM2A (integral membrane protein 2A)
- LAMP2 (lysosome associated membrane protein 2)
- LUM (lumican)
- MAMLD1 (mastermind like domain containing 1)
- MAOB (monoamine oxidase B)
- MPO (myeloperoxidase)
- NIBAN1 (niban apoptosis regulator 1)
- NUPR1 (nuclear protein 1, transcriptional regulator)
- OSBPL1A (oxysterol binding protein like 1A)
- PAPSS2 (3'-phosphoadenosine 5'-phosphosulfate synthase 2)
- PDCD4 (programmed cell death 4)
- PDGFRA (platelet derived growth factor receptor alpha)
- PIK3R1 (phosphoinositide-3-kinase regulatory subunit 1)
- PTGDS (prostaglandin D2 synthase)
- PTGIS (prostaglandin I2 synthase)
- PTK2 (protein tyrosine kinase 2)
- RBPMS (RNA binding protein, mRNA processing factor)
- SCPEP1 (serine carboxypeptidase 1)
- SELENOP (selenoprotein P)
- SEMA3C (semaphorin 3C)
- SERPINA3 (serpin family A member 3)
- SERPINA5 (serpin family A member 5)
- SPP1 (secreted phosphoprotein 1)
- SYNE2 (spectrin repeat containing nuclear envelope protein 2)
- TGFBR3 (transforming growth factor beta receptor 3)
- THBS2 (thrombospondin 2)
- TMT1A (thiol methyltransferase 1A)
- TNFSF10 (TNF superfamily member 10)
- TPD52L1 (TPD52 like 1)
- TSC22D3 (TSC22 domain family member 3)
- TUSC3 (tumor suppressor candidate 3)
- TXNIP (thioredoxin interacting protein)
- VAT1 (vesicle amine transport 1)
- VAV3 (vav guanine nucleotide exchange factor 3)

Down-regulated or lower (106):
EGR3, IL1B, GRPEL1, SPRY4, ODC1, SCG5, SRSF7, CEACAM5, SERPINB2, FOSL1, RPL37A, MCL1, AREG, JMJD6, NUP58, POLR1C, EMP1, PHLDA2, JUN, DUSP4, AMD1, STX1A, CXCL8, HMGA2, CAMK2N1,
SH2B3, EFHD2, DUSP6, NRIP3, MUC4, PPRC1, CCL20, PTX3, HES1, DIO2, PCP4, MGLL, SLC4A4, MAFF, HSPA1A, RRS1, CDC42EP3, ARHGEF2, STEAP1, AKAP12, DHRS9, SOX9, SPARC, GFOD1, FHL2,
BAG2, DUSP5, NOP2, KLF10, CDC25A, GLIPR1, CXCL3, F2RL1, PNN, ADORA2B, TM4SF1, MAT2A, IER5, PER2, EREG, LMO3, SLC20A1, PHLDA1, NOP16, PCLO, GNAS, TUBB2A, LDLR, HBEGF, SMTN,
ADRB2, HOXA10, MYC, GDF15, NXT1, NCAM1, HMGCS1, ALDH1A3, DACH1, YRDC, CXCL1, PCSK6, ELK3, GPRC5A, LBR, IER2, TIPARP, BHLHE40, CCND1, PLAUR, ZFP36L1, IER3, SMAGP, LIF, PNP,
EPHA2, ETS1, LMO2, TSC22D2, FJX1, POLR1G

Gene list: LJP006 MCF10A 3H-GDC-0941-10
